cloxacillin-1443
Homo sapiens, Harmonizome dataset CMAP Signatures of Differentially Expressed Genes for Small Molecules

Set type: small molecule perturbation
Association: gene-small molecule associations by differential expression of gene following small molecule perturbation
Measurement: gene expression by microarray

Increased expression (100):
- ACRV1 (acrosomal vesicle protein 1)
- ALKBH4 (alkB homolog 4, lysine demethylase)
- AP3S2 (adaptor related protein complex 3 subunit sigma 2)
- ASTE1 (asteroid structure-specific endonuclease 1)
- ATAD2B (ATPase family AAA domain containing 2B)
- BAD (BCL2 associated agonist of cell death)
- BLVRA (biliverdin reductase A)
- BMAL1 (basic helix-loop-helix ARNT like 1)
- BTG2 (BTG anti-proliferation factor 2)
- C21orf91 (chromosome 21 open reading frame 91)
- CANT1 (calcium activated nucleotidase 1)
- CCDC71 (coiled-coil domain containing 71)
- CREM (cAMP responsive element modulator)
- CRK (CRK proto-oncogene, adaptor protein)
- CRKL (CRK like proto-oncogene, adaptor protein)
- CTNND1 (catenin delta 1)
- CXCR3 (C-X-C motif chemokine receptor 3)
- CYB561 (cytochrome b561)
- DDX11 (DEAD/H-box helicase 11)
- DENND2B (DENN domain containing 2B)
- DUS2 (dihydrouridine synthase 2)
- DUSP3 (dual specificity phosphatase 3)
- ELMO2 (engulfment and cell motility 2)
- EPHX1 (epoxide hydrolase 1)
- ERN2 (endoplasmic reticulum to nucleus signaling 2)
- ETNK1 (ethanolamine kinase 1)
- FBXO42 (F-box protein 42)
- FCGRT (Fc gamma receptor and transporter)
- FMOD (fibromodulin)
- G0S2 (G0/G1 switch 2)
- G6PC3 (glucose-6-phosphatase catalytic subunit 3)
- GGA1 (golgi associated, gamma adaptin ear containing, ARF binding protein 1)
- GLOD4 (glyoxalase domain containing 4)
- GML (glycosylphosphatidylinositol anchored molecule like)
- GPRIN2 (G protein regulated inducer of neurite outgrowth 2)
- IDS (iduronate 2-sulfatase)
- IFT56 (intraflagellar transport 56)
- IL27RA (interleukin 27 receptor subunit alpha)
- INHBC (inhibin subunit beta C)
- IRF4 (interferon regulatory factor 4)
- ITSN2 (intersectin 2)
- KATNB1 (katanin regulatory subunit B1)
- KCTD2 (potassium channel tetramerization domain containing 2)
- KRT75 (keratin 75)
- LBP (lipopolysaccharide binding protein)
- LDOC1 (LDOC1 regulator of NFKB signaling)
- LILRB2 (leukocyte immunoglobulin like receptor B2)
- LINC00574 (long independently transcribed non-coding RNA 574)
- LMO3 (LIM domain only 3)
- MAML3 (mastermind like transcriptional coactivator 3)
- MAN1B1 (mannosidase alpha class 1B member 1)
- MAPK10 (mitogen-activated protein kinase 10)
- MECP2 (methyl-CpG binding protein 2)
- MED16 (mediator complex subunit 16)
- MINK1 (misshapen like kinase 1)
- MPPE1 (metallophosphoesterase 1)
- NDNF (neuron derived neurotrophic factor)
- NOP16 (NOP16 nucleolar protein)
- NOTCH1 (notch receptor 1)
- NR4A1 (nuclear receptor subfamily 4 group A member 1)
- NSD3 (nuclear receptor binding SET domain protein 3)
- OR2S2 (olfactory receptor family 2 subfamily S member 2)
- PADI1 (peptidyl arginine deiminase 1)
- PCSK6 (proprotein convertase subtilisin/kexin type 6)
- PDLIM7 (PDZ and LIM domain 7)
- PHF24 (PHD finger protein 24)
- PHLPP2 (PH domain and leucine rich repeat protein phosphatase 2)
- POLR2F (RNA polymerase II, I and III subunit F)
- PPP1R12A (protein phosphatase 1 regulatory subunit 12A)
- PPP2R2B (protein phosphatase 2 regulatory subunit Bbeta)
- PRY (PTPN13 like Y-linked)
- PTK2 (protein tyrosine kinase 2)
- RHOH (ras homolog family member H)
- RPA4 (replication protein A4)
- RPAP2 (RNA polymerase II associated protein 2)
- RPL10 (ribosomal protein L10)
- RTF1 (RTF1 homolog, Paf1/RNA polymerase II complex component)
- RUNX1T1 (RUNX1 partner transcriptional co-repressor 1)
- S1PR4 (sphingosine-1-phosphate receptor 4)
- SHFL (shiftless antiviral inhibitor of ribosomal frameshifting)
- SIGLEC5 (sialic acid binding Ig like lectin 5)
- SLC6A3 (solute carrier family 6 member 3)
- SMARCC1 (SWI/SNF related BAF chromatin remodeling complex subunit C1)
- SMIM8 (small integral membrane protein 8)
- SPON1 (spondin 1)
- SPRY1 (sprouty RTK signaling antagonist 1)
- SRR (serine racemase)
- SRSF8 (serine and arginine rich splicing factor 8)
- STAM2 (signal transducing adaptor molecule 2)
- STK38L (serine/threonine kinase 38 like)
- TFCP2L1 (transcription factor CP2 like 1)
- TLE2 (TLE family member 2, transcriptional corepressor)
- TMPRSS5 (transmembrane serine protease 5)
- TPSG1 (tryptase gamma 1)
- TTC3 (tetratricopeptide repeat domain 3)
- TUBB3 (tubulin beta 3 class III)
- XPNPEP3 (X-prolyl aminopeptidase 3)
- ZC3HAV1 (zinc finger CCCH-type containing, antiviral 1)
- ZNF280D (zinc finger protein 280D)
- ZNF318 (zinc finger protein 318)

Decreased expression (100):
ANKRD28, ANKRD36B, ARGLU1, ATAT1, ATP8B1, ATXN2, BCL10, C3AR1, CALCOCO1, CBLL1, CBR1, CD248, CER1, CERT1, CFAP74, CLDN15, CLTCL1, CRIPT, DAPP1, DAZAP1, DPH2, EGLN2, ENAH, ERF, EXOSC9,
FOS, GALNT11, GALR3, GATC, GIMAP6, GIN1, GTF2H4, GTF3C5, GUSBP3, H1-2, HAAO, HIRA, HMGB3P1, HS1BP3, IFIT2, IGKV1D-13, INPPL1, JUNB, KCNN4, KIFC1, KLHL21, KMT5A, MAGOHB, MED22, MED9,
MITF, MOB3B, MORC3, MPC1, NRGN, NRN1, NUP58, NXPH3, ODR4, PAK1IP1, PDP1, PJA1, PLA2G12A, PTBP2, QPRT, RAB4B, RABEPK, RBM22, RECQL4, RFPL3, RGP1, RP2, RPS4Y1, RSF1, SH3GL1,
SHTN1, SLC16A7, SLC25A22, SPI1, SUZ12P1, TAP1, TFAP4, TMEM134, TMEM184C, TRAF6, TRIM52, TSEN2, UBE2O, UPF3B, WDR41, WDR91, ZBTB48, ZNF107, ZNF140, ZNF175, ZNF184, ZNF189, ZNF606, ZNF652, ZSCAN9
